Gene set: TAK-733_RPMI-7951
Species: Homo sapiens
Database: Harmonizome dataset Tahoe Therapeutics Tahoe 100M Perturbation Atlas
Description: TAK-733 perturbation in RPMI-7951 cell line (Tahoe Therapeutics)
Set type: drug perturbation
Association: gene-drug perturbation associations by differential expression of gene following drug perturbation
Measurement: gene expression by RNA-seq

Increased expression (100):
B2M, VEGFA, HLA-B, SPARC, ITPR1, STC1, KCNMA1, HDAC9, COL5A1, MYH9, TGFBI, IGFBP3, NAV1, LOXL2, FAT1, CDH13, SP100, AGAP1, GBE1, TRIO, PLEC, EEF2, JARID2, HIVEP2, EGR1,
EXT1, ABL2, HLA-A, FHIT, COL6A1, INHBA, PPP1R15A, MMP2, SPTBN1, COL6A2, EIF2AK2, ZBTB38, NDRG1, PLOD2, RUNX1, IFI44L, AKAP12, DST, TMEM178B, PARP14, ARL4C, CADM1, LPP, FOSL1, CXCL8,
SMAD3, HUWE1, IFI6, SFTPA2, KIAA1217, MAGI2, PALM2AKAP2, TENT5A, SPOCK1, EML5, RND3, CALR, APCDD1L, PTPRG, PDIA3, PABPC1, ANXA2, LHFPL2, HLA-E, HSPA8, COL5A3, RSAD2, ASPH, ASAP1, ETS1,
MX1, FLNA, SERPINE1, ARRDC3, PSD3, HSP90AA1, SLC4A7, RNF213, MTSS1, PLOD1, SOD2, GRB10, AGBL1, HERC4, TWIST2, EGFR, FTL, LYST, CEP250, LRMDA, PLEKHA4, BHLHE40, EIF4G3, ZHX2, APLP2

Decreased expression (100):
VIM, HSPA5, PGK1, ZNF292, CENPF, MT2A, SMC4, GAPDH, HIF1A, TPX2, FN1, TOP2A, CD44, GNAS, PTMA, ITGB1, MKI67, KDM3A, KMT2E, ANLN, TIMP3, DIAPH3, RBM39, UBR5, RTN4,
PTPN14, ARL6IP1, SCLT1, CENPE, LCORL, RAD21, HMGB2, ASPM, HP1BP3, GOLGA4, BRWD3, ERO1A, EYA1, GARS1, SGO2, TFG, TBL1XR1, TMSB10, BIRC6, KIF4A, ECT2, AP3B1, OGA, SEPTIN7, NAMPT,
LRRFIP2, CALM2, WSB1, ELL2, COPB2, CKAP2, XPO1, CTNNB1, NUCKS1, S100A6, SNAP25, APOLD1, RAB1A, MORF4L2, TTK, YWHAZ, ZMYM2, PRC1, MBD5, TRA2A, RAB2A, NF1, NUSAP1, DNAAF9, CDC73,
FAM162A, TNKS, SETD5, TRPC4AP, SLC25A36, GAS2L3, ZMYND8, GPSM2, TMEM263, GPCPD1, GLG1, MINDY2, PHF21A, SBF2, ANKRD28, QKI, RNF24, GCC2, H1-0, MON2, KIF14, CLINT1, KIAA1328, KHDRBS1, KNL1
